LJP006 A549 24H-ZSTK-474-0.12
Homo sapiens, Enrichr library LINCS L1000 Chem Pert

Set type: genes differentially expressed after treatment with a drug or compound
Resource: https://clue.io/

Up-regulated or higher (50):
- ADRB2 (adrenoceptor beta 2)
- AMIGO2 (adhesion molecule with Ig like domain 2)
- ANXA4 (annexin A4)
- AZGP1 (alpha-2-glycoprotein 1, zinc-binding)
- BICC1 (BicC family RNA binding protein 1)
- BMP2 (bone morphogenetic protein 2)
- BPGM (bisphosphoglycerate mutase)
- BTG1 (BTG anti-proliferation factor 1)
- CAPN2 (calpain 2)
- CCK (cholecystokinin)
- CCR2 (C-C motif chemokine receptor 2)
- CITED2 (Cbp/p300 interacting transactivator with ED-rich tail 2)
- CLU (clusterin)
- CXCR4 (C-X-C motif chemokine receptor 4)
- CYP1B1 (cytochrome P450 family 1 subfamily B member 1)
- DEFB1 (defensin beta 1)
- EGR2 (early growth response 2)
- ERBB4 (erb-b2 receptor tyrosine kinase 4)
- FHL1 (four and a half LIM domains 1)
- FLRT3 (fibronectin leucine rich transmembrane protein 3)
- GPX1 (glutathione peroxidase 1)
- H2BC21 (H2B clustered histone 21)
- HNMT (histamine N-methyltransferase)
- HOMER3 (homer scaffold protein 3)
- ID4 (inhibitor of DNA binding 4)
- IFI6 (interferon alpha inducible protein 6)
- KCTD12 (potassium channel tetramerization domain containing 12)
- KRT14 (keratin 14)
- KRT7 (keratin 7)
- LDOC1 (LDOC1 regulator of NFKB signaling)
- LEPROT (leptin receptor overlapping transcript)
- MMP7 (matrix metallopeptidase 7)
- MSN (moesin)
- NPY1R (neuropeptide Y receptor Y1)
- PLAAT3 (phospholipase A and acyltransferase 3)
- PTGIS (prostaglandin I2 synthase)
- PTPN6 (protein tyrosine phosphatase non-receptor type 6)
- RFNG (RFNG O-fucosylpeptide 3-beta-N-acetylglucosaminyltransferase)
- SEMA3C (semaphorin 3C)
- SERPINA3 (serpin family A member 3)
- SH3BGRL (SH3 domain binding glutamate rich protein like)
- SOX11 (SRY-box transcription factor 11)
- SOX9 (SRY-box transcription factor 9)
- TIMP1 (TIMP metallopeptidase inhibitor 1)
- TM4SF1 (transmembrane 4 L six family member 1)
- TM4SF4 (transmembrane 4 L six family member 4)
- TNFAIP8 (TNF alpha induced protein 8)
- TNFSF10 (TNF superfamily member 10)
- TSPAN4 (tetraspanin 4)
- VCAN (versican)

Down-regulated or lower (34):
- AGR2 (anterior gradient 2, protein disulphide isomerase family member)
- BAG2 (BAG cochaperone 2)
- CA12 (carbonic anhydrase 12)
- CD74 (CD74 molecule)
- CEMIP (cell migration inducing hyaluronidase 1)
- COL3A1 (collagen type III alpha 1 chain)
- DACH1 (dachshund family transcription factor 1)
- DDC (dopa decarboxylase)
- DERA (deoxyribose-phosphate aldolase)
- ESR1 (estrogen receptor 1)
- GPER1 (G protein-coupled estrogen receptor 1)
- HBB (hemoglobin subunit beta)
- HLA-DPA1 (major histocompatibility complex, class II, DP alpha 1)
- HLA-DRA (major histocompatibility complex, class II, DR alpha)
- ID1 (inhibitor of DNA binding 1)
- LCN2 (lipocalin 2)
- LYZ (lysozyme)
- MAPK13 (mitogen-activated protein kinase 13)
- MME (membrane metalloendopeptidase)
- MMP12 (matrix metallopeptidase 12)
- MUC4 (mucin 4, cell surface associated)
- PAN2 (poly(A) specific ribonuclease subunit PAN2)
- PHGDH (phosphoglycerate dehydrogenase)
- PIR (pirin)
- PMAIP1 (phorbol-12-myristate-13-acetate-induced protein 1)
- PTCH1 (patched 1)
- RGS1 (regulator of G protein signaling 1)
- RUBCNL (rubicon like autophagy enhancer)
- S100P (S100 calcium binding protein P)
- SERPINF1 (serpin family F member 1)
- TFF3 (trefoil factor 3)
- TSPAN7 (tetraspanin 7)
- VEGFA (vascular endothelial growth factor A)
- WNT5A (Wnt family member 5A)
